ELK1 KD HUMAN GSE34589 CREEDSID GENE 2865 DOWN
Homo sapiens, ChEA3 benchmark signatures

Content: genes that go down after a single transcription factor is knocked out, knocked down or overexpressed (GEO study)

Genes (339):
AARS1, ABCC1, ACSL3, ADAMTS1, ADI1, ADRA2A, AGR2, AHSA1, AIDA, AKR1A1, ALDH1A3, ALDH3A2, ALDOA, AMD1, ANP32A, ANXA5, ANXA7, ARCN1, ARF4, ARG2, ARL6IP1, ARL8B, ARPC2, ATF4, ATP5ME,
ATP6V1E1, AZGP1, B2M, BEX2, BEX3, BNIP3, BROX, BTG1, CAMK2N1, CAPNS1, CD63, CD99, CDH1, CDIPT, CDK19, CDK2AP1, CEBPB, CENPN, CETN3, CFAP20, CFL1, CHCHD2, CHMP5, CIAO2B, CIRBP,
CKAP4, CKB, CLDN7, CLGN, CLIC1, CNBP, CNPY2, COPRS, COPS5, CREB3L4, CRELD2, CSPG5, CTBS, CTSL, CYB561, DAD1, DANCR, DAZAP2, DCXR, DDX5, DEGS1, DEK, DHCR24, DHRS7, DNAJA1,
DNASE2B, DSTN, DYNLL1, DYNLT1, EAF2, ECI1, EDF1, EFNA1, EFNA5, EIF1, EIF3D, EIF4A2, ELOVL5, EMC4, EPM2AIP1, ERH, FAIM, FAM177A1, FAT1, FBXL17, FKBP11, FKBP2, FKBP5, FN1, FOXO3,
GARS1, GCSHP5, GDI1, GLO1, GNAS, GNB1, GNG5, GNL2, GNMT, GNPNAT1, GPR158, GPX1, GRHL2, GSTM3, GTF2H2, H2AC6, H2AJ, H2BC12L, H2BC5, H3-3B, HACD3, HDDC2, HERPUD1, HIGD1A, HINT1,
HLA-C, HMGN1, HMGN2, HMGN3, HSP90AA1, HSP90AB1, HSP90B1, HSPA5, HSPA8, HSPB1, ID1, ID2, ID3, IFITM2, IFITM3, IGFBP3, ILF3-DT, ITM2B, KCNN2, KDELR2, KIF22, KLK2, KLK3, KRT18, KRT8,
LAMC1, LAMTOR1, LAPTM4A, LDHA, LIMCH1, LINC00844, LINC01003, LMAN1, LSM3, LUZP6, LYSET, MANF, MEAF6, MGST1, MGST2, MICAL1, MLEC, MME, MRPL27, MRPL51, MRPS21, MT-ATP6, MTLN, MYD88, MYL12B,
NAA20, NAA38, NAXE, NCKAP1, NCOA4, NDRG1, NDUFA1, NDUFA11, NDUFA13, NDUFC1, NFKBIA, NKX3-1, NOP10, NQO1, NUCKS1, NUPR1, OAZ1, ODC1, OIP5-AS1, ORMDL2, OST4, P4HB, PABPC1, PABPC3, PACSIN2,
PAPSS1, PCK2, PCMT1, PDCD10, PDIA3, PEBP1, PGAM1, PHGDH, PHLDA2, PIGY, PKD1P1, PLPP1, POLR2I, PPFIA2, PPIB, PPP1CC, PRDX1, PRDX2, PRDX4, PRKACB, PSAP, PSMA4, PSMD10, PTGES3, PTGR1,
PTMA, RAB5A, RAB6A, RAB9A, RABGGTB, RAN, RASEF, REEP5, RNF11, ROMO1, RPL26, RPL7L1, RPN2, RPS4X, RRAGA, SDCBP, SEC11C, SEC13, SEC61B, SEC61G, SELENOF, SELENOK, SELENOM, SELENOP, SELENOS,
SEMA3C, SERF1A, SERINC5, SETD7, SF3B5, SHMT2, SHTN1, SLC35F2, SLC38A2, SLC7A11, SMAD9, SMAP1, SMCO4, SMIM20, SMN2, SNAPIN, SNHG19, SNHG8, SNRPB, SNRPG, SNURF, SORD, SPATA20, SPCS2P4, SPINT2,
SRP14, SSR1, SSR2, SSR4, STEAP1, STEAP2, SUMO2, SVIP, SYT4, TALDO1, TARS1, TBCA, TBL1XR1, TCEAL3, TCEAL4, TERF2IP, TFPI, TFPT, TIMMDC1, TJP1, TMBIM1, TMBIM4, TMBIM6, TMCO1, TMED10,
TMEM126A, TMEM14A, TMEM14C, TMEM205, TMEM230, TMEM258, TMEM263, TMEM9, TMSB4X, TOMM7, TPD52L1, TRPM8, TSC2, TSC22D1, TSPAN13, TSPO, TSPYL4, TSTD1, TUBA1C, TUBB3, TUBB4B, TUBG1, UBE2E1, UBE2E2, UBE2E3,
UBE2G1, UBQLN2, USP54, VCY, WAC-AS1, WDR82, WDR83OS, YIF1A, YTHDF2, YWHAZ, ZBTB16, ZG16B, ZNF667-AS1, ZNF706
